Gene list: MAP2K2
Species: Homo sapiens
Database: Harmonizome dataset CM4AI KOLF21J CRISPRi Gene Perturbation Atlas
Description: mitogen-activated protein kinase kinase 2. The protein encoded by this gene is a dual specificity protein kinase that belongs to the MAP kinase kinase family. This kinase is known to play a critical role in mitogen growth factor signal transduction. It phosphorylates and thus activates MAPK1/ERK2 and MAPK2/ERK3. The activation of this kinase itself is dependent on the Ser/Thr phosphorylation by MAP kinase kinase kinases. Mutations in this gene cause cardiofaciocutaneous syndrome (CFC syndrome), a disease characterized by heart defects, mental retardation, and distinctive facial features similar to those found in Noonan syndrome. The inhibition or degradation of this kinase is also found to be involved in the pathogenesis of Yersinia and anthrax. A pseudogene, which is located on chromosome 7, has been identified for this gene. [provided by RefSeq, Jul 2008] (NCBI Entrez Gene Database, 5605)
Set type: gene perturbation
Association: gene-gene perturbation associations by differential expression of gene A following perturbation of gene B
Measurement: gene expression by RNA-seq

Increased expression (241):
DNAJC5G, GPR20, ADAD2, LYNX1, REN, BIRC3, BHLHE40, CACNG1, NLRP10, MS4A18, UBA7, MFAP5, GRIA2, LILRB3, NR1H4, ASPDH, SPINK6, CRB1, MBLAC1, SOX18, GSTM5, GJB5, FOXR1, GFAP, GPR183,
UMODL1, BTBD16, RBP4, WFDC11, CD3D, PITX3, OR6B1, APOA5, CLEC2A, SPINT4, PASD1, PANO1, PNLDC1, LVRN, TMEM82, LRRC63, HBZ, B3GNT8, ZFYVE26, BMP2, MYO16, HLA-DPA1, ATP1A4, ITIH4, LANCL3,
EXOC1L, SRGN, FIMP1, TAF9B, CEACAM6, PAPOLB, SAG, REP15, GATA3, LTA, IL7R, MGAM, MYH6, ALDOB, WASH8P, SYT15B, H3C13, SMIM45, ARMH2, FLACC1, DNAAF8, PLAAT4, CCN3, H3-5, IL1R1,
C7, IFIT2, SPMIP10, NKX2-2, PCDHA3, SPDYE6, NRN1, NTRK1, ENPP6, INHBC, CD96, TMIE, IRF5, IRF8, S100G, C1QTNF1, CCK, PRRT4, BHLHA9, MSX1, IDO2, MRPL3, GOLGA6L4, AMBP, FGF23,
SLX1B, CATIP, ITGB2, AKNAD1, ZGLP1, PKDREJ, TPPP2, SCNN1B, SLC32A1, IL21R, LY9, AQP8, ETNPPL, NT5C1A, PDCD1LG2, DQX1, CDK2AP1, SLC6A13, HUS1B, GABRR1, FBXO47, KLK5, CHRNA6, ISL2, HCK,
PCDHGA7, SAMD5, TTC9B, RSPH10B, UTS2B, FGR, COX6A2, POU2AF1, OR52E4, SNX31, CSF1R, ZNF541, FGF18, STAB1, FAM25A, MAGEB17, KCNA3, ECM1, ANKRD2, FRMPD1, ESPNL, CSF3R, AQP1, GSDMA, APOF,
PXT1, RFPL1, PHACTR3, KCNK3, AMER3, CCDC154, GPR150, PLA2G2C, ADAM18, CARD6, TP53I3, RPS15, RNF115, FAM3D, UBR7, MACROD1, GFY, H2BC4, SPIDR, SOX2, UQCRH, RPS27, ACTC1, TP53BP1, INSIG1,
IRX2, ZNF48, PLTP, KRAS, RAB15, CLVS1, SLC27A5, PVR, ATG14, CTXN1, SLC25A39, DDB1, VPS16, AKR1D1, B3GALT2, RRP1, TASOR, COX6A1, EIF4EBP2, SCHIP1, CNGB3, SPTLC1, GHITM, PLGLB1, COX7C,
RUFY1, APIP, FOXM1, DSTN, ZNF12, HKDC1, SMPD1, GPS2, TTLL12, SLC37A1, RAG1, ARHGEF38, SHOX, TFF3, ANKS1A, CACNA1E, PSPH, MDM2, ANKRD17, ZBTB8B, ZNF572, SLC52A3, KBTBD3, TAF13, MAZ,
SLC8A2, CDKL3, HIVEP1, UBE3C, ROCK2, DUS4L, VASP, CRPPA, SLC39A14, OGN, KIAA0319, RNF175, IFITM2, GATAD2B, INMT, RUNX1T1

Decreased expression (99):
ADPRHL1 OR2A5 IFI16 PLXDC1 CD300A MYH2 MID2 DGKE ZNF268 TP73 UQCC5 SIGIRR TRDN CHRM5 ASCL5 P2RX7 NBPF8 LGR5 LRRTM2 TMEM176A PCDHGA12 ZFP57 KCNH1 TTC36 IL17C
CYP2J2 NPIPB15 CNR2 CFAP141 LIF FAM107A SAMD11 BARX1 BTLA IL1A NPIPA6 COL7A1 ZNF540 PLET1 ARG1 SPMIP9 LMF1 CDH10 GJD3 CHMP1A GRIA4 TWIST2 PRSS35 KCP INO80D
CCDC148 ZMYM6 CPA6 P2RX4 ATP5F1D CCDC141 CKAP2 USP6 FGF22 TRIM54 TRAF6 SEC22B SCG3 ST14 PANX1 RYK SPATA2L REEP4 CLTRN LOC124904542 TLR5 DHFR2 ETV6 UGDH TSLIG3C
RNF19B RNGTT SLC26A11 ZNF621 NCOA5 GPNMB ANKRD11 FYN SFT2D3 TRIM2 MMP25 TWF1 SDC1 KTI12 MYO9A ARAF CENPE MAP2K2 C2CD2 SNX29 FBXO10 TANGO6 MYO15B TRAPPC12
